CPC007 A375 24H-psh 025-10.0
Homo sapiens, Enrichr library LINCS L1000 Chem Pert

Set type: genes differentially expressed after treatment with a drug or compound
Resource: https://clue.io/

Up-regulated or higher (56):
- AASS (aminoadipate-semialdehyde synthase)
- ABAT (4-aminobutyrate aminotransferase)
- ABCD3 (ATP binding cassette subfamily D member 3)
- ABI2 (abl interactor 2)
- ADAM19 (ADAM metallopeptidase domain 19)
- ADCY2 (adenylate cyclase 2)
- ADD3 (adducin 3)
- AMDHD2 (amidohydrolase domain containing 2)
- ANKRD26 (ankyrin repeat domain 26)
- ANXA11 (annexin A11)
- ASRGL1 (asparaginase and isoaspartyl peptidase 1)
- CA14 (carbonic anhydrase 14)
- CACNB2 (calcium voltage-gated channel auxiliary subunit beta 2)
- CCR9 (C-C motif chemokine receptor 9)
- CDKL3 (cyclin dependent kinase like 3)
- COPS7B (COP9 signalosome subunit 7B)
- COPS8 (COP9 signalosome subunit 8)
- CUL9 (cullin 9)
- CYP2A7 (cytochrome P450 family 2 subfamily A member 7)
- CYSLTR2 (cysteinyl leukotriene receptor 2)
- DNAJC9 (DnaJ heat shock protein family (Hsp40) member C9)
- DPY19L2P2 (DPY19L2 pseudogene 2)
- EPB41L1 (erythrocyte membrane protein band 4.1 like 1)
- GAPDH (glyceraldehyde-3-phosphate dehydrogenase)
- GMFB (glia maturation factor beta)
- IGFBP1 (insulin like growth factor binding protein 1)
- ITIH4 (inter-alpha-trypsin inhibitor heavy chain 4)
- JPT2 (Jupiter microtubule associated homolog 2)
- KDM3A (lysine demethylase 3A)
- LMX1B (LIM homeobox transcription factor 1 beta)
- MAGEB2 (MAGE family member B2)
- MAIP1 (matrix AAA peptidase interacting protein 1)
- MVB12B (multivesicular body subunit 12B)
- NFKBIB (NFKB inhibitor beta)
- NPRL3 (NPR3 like, GATOR1 complex subunit)
- NR4A3 (nuclear receptor subfamily 4 group A member 3)
- PGRMC1 (progesterone receptor membrane component 1)
- PIH1D1 (PIH1 domain containing 1)
- PPP1R12B (protein phosphatase 1 regulatory subunit 12B)
- PPP1R13L (protein phosphatase 1 regulatory subunit 13 like)
- PPP1R14B (protein phosphatase 1 regulatory inhibitor subunit 14B)
- PTK2B (protein tyrosine kinase 2 beta)
- PYCR1 (pyrroline-5-carboxylate reductase 1)
- SLC27A3 (solute carrier family 27 member 3)
- SLC38A6 (solute carrier family 38 member 6)
- SMYD3 (SET and MYND domain containing 3)
- SPDL1 (spindle apparatus coiled-coil protein 1)
- TM2D3 (TM2 domain containing 3)
- TP53BP1 (tumor protein p53 binding protein 1)
- UGDH (UDP-glucose 6-dehydrogenase)
- XK (X-linked Kx blood group antigen, Kell and VPS13A binding protein)
- ZFP36 (ZFP36 zinc finger CCCH-type)
- ZNF821 (zinc finger protein 821)
- ZNF83 (zinc finger protein 83)
- ZNF862 (zinc finger protein 862)
- ZNF91 (zinc finger protein 91)

Down-regulated or lower (22):
ABHD2 ALDH3B1 AOX1 APMAP ASB4 ATXN7L1 BCL7A CAPN6 CD3G CDC14B CLIP1 CRB1 ETF1 FBXW10B FGA GNAT1 HLA-DRA PRKAR1A RAB5A TMEM230 TNFRSF21 UBE2L6
